Set: Osimertinib (mesylate)_RKO
Species: Homo sapiens
Database: Harmonizome dataset Tahoe Therapeutics Tahoe 100M Perturbation Atlas
Description: Osimertinib (mesylate) perturbation in RKO cell line (Tahoe Therapeutics)
Set type: drug perturbation
Association: gene-drug perturbation associations by differential expression of gene following drug perturbation
Measurement: gene expression by RNA-seq

Increased expression (100):
- ITGB1 (integrin subunit beta 1)
- EEF2 (eukaryotic translation elongation factor 2)
- HSP90AB1 (heat shock protein 90 alpha family class B member 1)
- LAMB3 (laminin subunit beta 3)
- BHLHE40 (basic helix-loop-helix family member e40)
- KDM3A (lysine demethylase 3A)
- SRRM2 (serine/arginine repetitive matrix 2)
- UBR5 (ubiquitin protein ligase E3 component n-recognin 5)
- ELL2 (elongation factor for RNA polymerase II 2)
- CORO1C (coronin 1C)
- MYH9 (myosin heavy chain 9)
- RBPJ (recombination signal binding protein for immunoglobulin kappa J region)
- USP9X (ubiquitin specific peptidase 9 X-linked)
- HIVEP2 (HIVEP zinc finger 2)
- RAD21 (RAD21 cohesin complex component)
- WDR43 (WD repeat domain 43)
- NUP58 (nucleoporin 58)
- RB1CC1 (RB1 inducible coiled-coil 1)
- PPP2R2A (protein phosphatase 2 regulatory subunit Balpha)
- CKAP5 (cytoskeleton associated protein 5)
- ERO1A (endoplasmic reticulum oxidoreductase 1 alpha)
- PRRC2C (proline rich coiled-coil 2C)
- TPD52 (tumor protein D52)
- ATP13A3 (ATPase 13A3)
- NPM1 (nucleophosmin 1)
- RPL3 (ribosomal protein L3)
- PSME4 (proteasome activator subunit 4)
- SERPINE1 (serpin family E member 1)
- UBA6 (ubiquitin like modifier activating enzyme 6)
- CHD1 (chromodomain helicase DNA binding protein 1)
- TOP2B (DNA topoisomerase II beta)
- RBM39 (RNA binding motif protein 39)
- SET (SET nuclear proto-oncogene)
- EIF3E (eukaryotic translation initiation factor 3 subunit E)
- USP3 (ubiquitin specific peptidase 3)
- NCKAP1 (NCK associated protein 1)
- ZNF292 (zinc finger protein 292)
- RNF145 (ring finger protein 145)
- RLF (RLF zinc finger)
- STC1 (stanniocalcin 1)
- KAT6A (lysine acetyltransferase 6A)
- NAMPT (nicotinamide phosphoribosyltransferase)
- RNF19A (ring finger protein 19A, RBR E3 ubiquitin protein ligase)
- RASA2 (RAS p21 protein activator 2)
- SPTAN1 (spectrin alpha, non-erythrocytic 1)
- EIF4B (eukaryotic translation initiation factor 4B)
- PPP1R15A (protein phosphatase 1 regulatory subunit 15A)
- MATR3 (matrin 3)
- EPB41L2 (erythrocyte membrane protein band 4.1 like 2)
- EEF1A1 (eukaryotic translation elongation factor 1 alpha 1)
- DHX15 (DEAH-box helicase 15)
- AKAP12 (A-kinase anchoring protein 12)
- PGK1 (phosphoglycerate kinase 1)
- ACTR3 (actin related protein 3)
- HELZ (helicase with zinc finger)
- IGF2BP2 (insulin like growth factor 2 mRNA binding protein 2)
- KDM6A (lysine demethylase 6A)
- MKI67 (marker of proliferation Ki-67)
- ADAM9 (ADAM metallopeptidase domain 9)
- KMT2C (lysine methyltransferase 2C)
- EGLN1 (egl-9 family hypoxia inducible factor 1)
- FOXO3 (forkhead box O3)
- WAC (WW domain containing adaptor with coiled-coil)
- BTAF1 (B-TFIID TATA-box binding protein associated factor 1)
- PALM2AKAP2 (PALM2 and AKAP2 fusion)
- KDM5C (lysine demethylase 5C)
- OGA (O-GlcNAcase)
- KMT2E (lysine methyltransferase 2E (inactive))
- ANXA5 (annexin A5)
- PPFIBP1 (PPFIB scaffold protein 1)
- HNRNPDL (heterogeneous nuclear ribonucleoprotein D like)
- MTF2 (metal response element binding transcription factor 2)
- NAA35 (N-alpha-acetyltransferase 35, NatC auxiliary subunit)
- ADAM17 (ADAM metallopeptidase domain 17)
- TOP2A (DNA topoisomerase II alpha)
- OGT (O-linked N-acetylglucosamine (GlcNAc) transferase)
- TRIO (trio Rho guanine nucleotide exchange factor)
- ETS1 (ETS proto-oncogene 1, transcription factor)
- MAST4 (microtubule associated serine/threonine kinase family member 4)
- RAB6A (RAB6A, member RAS oncogene family)
- PSMD2 (proteasome 26S subunit ubiquitin receptor, non-ATPase 2)
- TRIM33 (tripartite motif containing 33)
- UAP1 (UDP-N-acetylglucosamine pyrophosphorylase 1)
- DNAJC5 (DnaJ heat shock protein family (Hsp40) member C5)
- CHIC2 (cysteine rich hydrophobic domain 2)
- FLNA (filamin A)
- SREK1 (splicing regulatory glutamic acid and lysine rich protein 1)
- UBE2E1 (ubiquitin conjugating enzyme E2 E1)
- HIF1A (hypoxia inducible factor 1 subunit alpha)
- YTHDC1 (YTH N6-methyladenosine RNA binding protein C1)
- SRRM1 (serine and arginine repetitive matrix 1)
- ZNF654 (zinc finger protein 654)
- PNISR (PNN interacting serine and arginine rich protein)
- PICALM (phosphatidylinositol binding clathrin assembly protein)
- ENTPD7 (ectonucleoside triphosphate diphosphohydrolase 7)
- RAD23B (RAD23 nucleotide excision repair protein B)
- GBE1 (1,4-alpha-glucan branching enzyme 1)
- MAP4K5 (mitogen-activated protein kinase kinase kinase kinase 5)
- KDM2A (lysine demethylase 2A)
- P4HA1 (prolyl 4-hydroxylase subunit alpha 1)

Decreased expression (100):
- SEMA3A (semaphorin 3A)
- ZNF438 (zinc finger protein 438)
- GAPDH (glyceraldehyde-3-phosphate dehydrogenase)
- FRMD6 (FERM domain containing 6)
- DLC1 (DLC1 Rho GTPase activating protein)
- ABL2 (ABL proto-oncogene 2, non-receptor tyrosine kinase)
- NAV3 (neuron navigator 3)
- HDAC9 (histone deacetylase 9)
- HMGA2 (high mobility group AT-hook 2)
- NABP1 (nucleic acid binding protein 1)
- RPS6 (ribosomal protein S6)
- SLC38A2 (solute carrier family 38 member 2)
- PABPC1 (poly(A) binding protein cytoplasmic 1)
- IMMP2L (inner mitochondrial membrane peptidase subunit 2)
- EIF4G3 (eukaryotic translation initiation factor 4 gamma 3)
- IFI16 (interferon gamma inducible protein 16)
- IARS1 (isoleucyl-tRNA synthetase 1)
- ARHGAP22 (Rho GTPase activating protein 22)
- HSPA5 (heat shock protein family A (Hsp70) member 5)
- FRMD4A (FERM domain containing 4A)
- ACTG1 (actin gamma 1)
- TPT1 (tumor protein, translationally-controlled 1)
- ZSWIM6 (zinc finger SWIM-type containing 6)
- PCNX4 (pecanex 4)
- EGR1 (early growth response 1)
- BNC2 (basonuclin zinc finger protein 2)
- PTPRG (protein tyrosine phosphatase receptor type G)
- EXOC4 (exocyst complex component 4)
- EXT1 (exostosin glycosyltransferase 1)
- MTAP (methylthioadenosine phosphorylase)
- RPLP1 (ribosomal protein lateral stalk subunit P1)
- RPS8 (ribosomal protein S8)
- SP100 (SP100 nuclear body protein)
- MCTP1 (multiple C2 and transmembrane domain containing 1)
- RPL34 (ribosomal protein L34)
- TCF12 (transcription factor 12)
- ADAMTS6 (ADAM metallopeptidase with thrombospondin type 1 motif 6)
- RPS21 (ribosomal protein S21)
- HSP90B1 (heat shock protein 90 beta family member 1)
- LPP (LIM domain containing preferred translocation partner in lipoma)
- MAPKAP1 (MAPK associated protein 1)
- RPL8 (ribosomal protein L8)
- GPHN (gephyrin)
- CUX1 (cut like homeobox 1)
- RPL23 (ribosomal protein L23)
- TMSB10 (thymosin beta 10)
- ALCAM (activated leukocyte cell adhesion molecule)
- FTL (ferritin light chain)
- ERC1 (ELKS/RAB6-interacting/CAST family member 1)
- SUPT3H (SPT3 homolog, SAGA and STAGA complex component)
- SCD (stearoyl-CoA desaturase)
- ANKRD17 (ankyrin repeat domain 17)
- MT2A (metallothionein 2A)
- FHIT (fragile histidine triad diadenosine triphosphatase)
- INTS6 (integrator complex subunit 6)
- DGKI (diacylglycerol kinase iota)
- RPS24 (ribosomal protein S24)
- RPLP2 (ribosomal protein lateral stalk subunit P2)
- RPS20 (ribosomal protein S20)
- MTHFD1L (methylenetetrahydrofolate dehydrogenase (NADP+ dependent) 1 like)
- EFNB2 (ephrin B2)
- RAB7A (RAB7A, member RAS oncogene family)
- HMGA1 (high mobility group AT-hook 1)
- TM4SF1 (transmembrane 4 L six family member 1)
- RPLP0 (ribosomal protein lateral stalk subunit P0)
- WNT2B (Wnt family member 2B)
- RPL9 (ribosomal protein L9)
- RIGI (RNA sensor RIG-I)
- PDIA3 (protein disulfide isomerase family A member 3)
- TAS2R14 (taste 2 receptor member 14)
- VPS13B (vacuolar protein sorting 13 homolog B)
- RPS29 (ribosomal protein S29)
- RPL35A (ribosomal protein L35a)
- HERC4 (HECT and RLD domain containing E3 ubiquitin protein ligase 4)
- SLC20A2 (solute carrier family 20 member 2)
- NSMCE2 (NSE2 SUMO ligase component of SMC5/6 complex)
- POTEF (POTE ankyrin domain family member F)
- SND1 (staphylococcal nuclease and tudor domain containing 1)
- RAD51B (RAD51 paralog B)
- IQCJ-SCHIP1 (IQCJ-SCHIP1 readthrough)
- ANTXR2 (ANTXR cell adhesion molecule 2)
- P4HB (prolyl 4-hydroxylase subunit beta)
- UGGT2 (UDP-glucose glycoprotein glucosyltransferase 2)
- BPTF (bromodomain PHD finger transcription factor)
- RPS15 (ribosomal protein S15)
- VTI1A (vesicle transport through interaction with t-SNAREs 1A)
- PITPNC1 (phosphatidylinositol transfer protein cytoplasmic 1)
- RPL5 (ribosomal protein L5)
- SPIDR (scaffold protein involved in DNA repair)
- ANKHD1 (ankyrin repeat and KH domain containing 1)
- ZBTB20 (zinc finger and BTB domain containing 20)
- RPS25 (ribosomal protein S25)
- FNIP1 (folliculin interacting protein 1)
- AK1 (adenylate kinase 1)
- ASPH (aspartate beta-hydroxylase)
- SAMD12 (sterile alpha motif domain containing 12)
- RPL19 (ribosomal protein L19)
- CAST (calpastatin)
- AOPEP (aminopeptidase O (putative))
- TEAD1 (TEA domain transcription factor 1)
